LJP007 HCC515 24H-idelalisib-10
Homo sapiens, Enrichr library LINCS L1000 Chem Pert

Set type: genes differentially expressed after treatment with a drug or compound
Resource: https://clue.io/

Up-regulated or higher (29):
- GCLC (glutamate-cysteine ligase catalytic subunit)
- VDAC1 (voltage dependent anion channel 1)
- MTSS1 (MTSS I-BAR domain containing 1)
- SERPINB9 (serpin family B member 9)
- H2BC12 (H2B clustered histone 12)
- TSC22D3 (TSC22 domain family member 3)
- ASAH1 (N-acylsphingosine amidohydrolase 1)
- PRR15L (proline rich 15 like)
- PLEKHB1 (pleckstrin homology domain containing B1)
- SOCS1 (suppressor of cytokine signaling 1)
- EFHD1 (EF-hand domain family member D1)
- IFITM1 (interferon induced transmembrane protein 1)
- C2CD5 (C2 calcium dependent domain containing 5)
- ENPP2 (ectonucleotide pyrophosphatase/phosphodiesterase 2)
- TSPAN7 (tetraspanin 7)
- FXYD2 (FXYD domain containing ion transport regulator 2)
- GSAP (gamma-secretase activating protein)
- CCL2 (C-C motif chemokine ligand 2)
- CA12 (carbonic anhydrase 12)
- ANXA4 (annexin A4)
- LY6E (lymphocyte antigen 6 family member E)
- H2BC12L (H2B clustered histone 12 like)
- XIST (X inactive specific transcript)
- IFI44L (interferon induced protein 44 like)
- EPS8 (EGFR pathway substrate 8, signaling adaptor)
- ETNK1 (ethanolamine kinase 1)
- IFI44 (interferon induced protein 44)
- AKR1C3 (aldo-keto reductase family 1 member C3)
- NUPR1 (nuclear protein 1, transcriptional regulator)

Down-regulated or lower (36):
WWTR1, TFAP2A, PDLIM1, CDC42EP3, NR2F1, PLEKHJ1, FKSG49, IGHD, COL6A2, CORO1A, IER5, RPS11, PNP, PLAT, IGKV1-5, HOPX, ATP6V0E1, RPL38, GPM6B, SPON1, TUBA4A, MRPL12, SERPINE2, CSGALNACT1, IL1R2,
IGL, IGHM, BHLHE41, MICAL2, ACAA1, FOSL1, JCHAIN, EIF5A, PDXK, IGFBP3, CXCL1
